Set: AC108488.3-ASO_G0234171_02-DEGs
Species: Homo sapiens
Database: Enrichr library FANTOM6 lncRNA KD DEGs
Set type: genes differentially expressed after knockdown, knockout, mutation or overexpression of the named gene
Resource: https://fantom.gsc.riken.jp/6/

Up-regulated or higher (417):
ABCA1, ABCB9, ABCD1, ABHD4, ABHD8, ACOT1, ACOX2, ACSS3, ACTR6, ACVRL1, ADAMTS5, ADAMTS9-AS2, ADIRF, AGA, AGAP11, AIP, AKR1C1, AKR1C2, AKR1C3, ALDH2, ANG, ANKH, ANKRD53, ANXA1, APOL1,
APOL3, APOL6, ARHGAP20, ARHGDIB, ARL6, ARRDC2, ASPN, ATOSB, BBS12, BDH2, BEST1, BMF, BTG1, BTN2A2, CALCOCO1, CASP10, CASP4, CASTOR1, CCDC71L, CCL26, CCNDBP1, CCNG2, CCPG1, CD163L1, CD68,
CDK5, CDKN1C, CETN3, CHCHD10, CHPF, CHST2, CLDN7, CMAS, CMBL, COLEC10, COMTD1, COPS2, COQ8A, CREB3L4, CROT, CRYZ, CUL4B, CYP27A1, DCN, DENND6B, DEPDC7, DEPP1, DGCR6, DHRS1, DHRS4-AS1,
DHRS7, DLX2, DNAJC28, DNASE1L1, DORIP1, DTX4, DYRK1B, ECM1, EDEM1, EEF1G, EEF2, EIF3E, EML2-AS1, EMX2, ERCC5, ERN1, ESD, F10, FAM174A, FAM50B, FBXO3, FBXO6, FIBIN, FLNC, FLRT3,
FLT3LG, FMOD, FOXL2NB, FSCN3, FZD1, FZD8, GALC, GALK1, GALM, GALT, GAS5, GBGT1, GBP2, GCHFR, GM2A, GNG2, GPCPD1, GPR68, GPRC5A, GPSM3, GSTA4, GSTM1, GSTM2, GSTM5, HBP1,
HECA, HINT3, HIP1R, HMGA1, HNRNPA1L2, HNRNPD-DT, HOTAIR, HOXA11, HOXA9, IDH1, IER3, IER3-AS1, IFI35, IFIH1, IGFBP6, IL13RA2, IL18, IRF2BP2, IRF2BPL, ISLR, JKAMP, JUNB, JUP, KBTBD3, KCND1,
KCNJ15, KCTD14, KDM6B, KLF8, KLHL24, KRT80, KYNU, LDAF1, LGALS3BP, LGALS8, LINC00243, LINC00863, LINC00910, LINC01291, LINC01391, LINC01619, LINC02432, LINC02762, LMBR1L, LMBRD1, LOC124903002, LOC124904154, LONRF1, LPIN3, LRRK2,
LTA4H, LTK, LXN, LYL1, LYN, MAFB, MAN2B1, MAP1A, MAP1LC3A, MAP3K1, MAP3K7CL, MAP4K2, MDK, MDP1, MEF2D, MID2, MIR4638, MIR4769, MMP19, MOCS3, MPZ, MROH6, MRPS31, MSC, N4BP2L1,
NAALADL1, NABP1, NAMPT, NAV3, NBEAP2, NBR1, NEFM, NEU3, NFKB2, NMD3, NMRAL2P, NOA1, NOL4L, NOP53, NPB, NPC2, NPRL2, NUDT7, OCEL1, OCIAD2, OLFML1, OSGIN1, OTULINL, OXA1L, PABPC5,
PARP10, PBXIP1, PDCD4, PDCD6IP-DT, PDCD7, PDE4B, PHF1, PHYH, PIGP, PLAT, PLEKHG4, PLTP, PNPLA2, POLD4, POLM, POLR1H, POLR2B, PORCN, PPM1M, PRAF2, PRCP, PRDX1, PRKCD, PROCR, PRRT1,
PRSS3, PSMB8, PTGR1, PTMAP5, PTPRH, PYCARD, QARS1, R3HCC1, RAB33B, RAC2, RACK1, RAET1G, RAPGEF3, RB1CC1, RBM24, RBM43, RCBTB2, RCOR2, RGL2, RHBDF1, RHBDL2, RILP, RIN2, RINL, RNASE4,
RNF103, RNF113A, RNF141, RNF20, RNU1-1, RNU1-18P, RNU1-27P, RNU1-39P, RNU1-82P, RNU4-1, RNU4-2, RNU4ATAC, RNU5A-8P, RNU5F-1, RNVU1-15, RNVU1-21, RNVU1-22, RNVU1-6, ROGDI, RPL10A, RPL10AP9, RPL12, RPL13A, RPL13AP5, RPL21P75,
RPL23, RPL26P27, RPL27, RPL27A, RPL34, RPL39, RPL4, RPL4P4, RPL7, RPS15A, RPS27, RPS29, RPS4X, RPS6, RRM2B, RSL24D1, RTL9, SAMD11, SAMD14, SAMD9L, SCG5, SCPEP1, SCUBE2, SEC14L2, SELENBP1,
SELENOM, SELENOP, SEMA3B, SEMA6C, SEMA6D, SERINC3, SERPINB1, SERPING1, SH3TC1, SHROOM1, SKIL, SLC13A3, SLC16A14, SLC16A4, SLC1A1, SLC29A3, SLC2A12, SLC31A2, SLC48A1, SLC6A15, SLC75A1, SLC7A11, SLFN12, SLU7, SMIM43,
SNCG, SNHG5, SNORA13, SNORD12C, SNORD35A, SNORD36C, SNORD37, SNORD54, SNPH, SNRK, SOX13, SOX4, SPAG4, SPRY4, SSH3, STAT5A, STEAP3, STING1, STRA6, SUSD2, SYNPO, TAF9B, TCP11L2, TEP1, THAP6,
TIMP4, TLR3, TLR4, TM4SF1, TMEM107, TMEM120A, TMEM132A, TMEM140, TNFAIP2, TNFSF13, TNS2, TPPP3, TRIM13, TSPAN15, TUBB1, TXN, TXNRD1, UBA52, UBC, UBE2L6, UBLCP1, UBXN6, VAMP2, VSIG10L, VWA5A,
WBP2, WDR74, WNT3, YIPF3, YPEL3, ZBTB6, ZBTB7B, ZDHHC12-DT, ZFAS1, ZMAT2, ZNF175, ZNF224, ZNF225, ZNF304, ZNF524, ZNF780A, ZSWIM4

Down-regulated or lower (791):
ABCA5, ABCC3, ABCC4, ABCC5, ABHD12, ABI2, ABTB3, ACAD10, ACAT2, ACER3, ACTR3B, ACYP2, ADAM9, ADAMTS12, ADAMTS14, ADAMTS2, ADCK1, ADK, AFG3L1P, AGAP1, AGFG2, AGO3, AIMP1, AKAP13, AKR1E2,
ALG8, AMOTL1, ANAPC7, ANGPTL2, ANK1, ANKAR, ANKIB1, ANKRD33B, ANKRD36C, ANKRD44, ANKS3, AP4S1, APBB2, APOLD1, APOO, ARHGAP19, ARHGAP19-SLIT1, ARHGAP24, ARHGEF18, ARHGEF26, ARHGEF39, ARID1B, ARL15, ARL17A, ARMC9,
ARMH3, ASAP1, ASCC2, ATAD2, ATAD3B, ATG10, ATG5, ATG7, ATP10A, ATP1B3, ATP2A1-AS1, ATP9A, ATXN2, ATXN7L1, AUNIP, AVEN, B9D1, BACE2, BCAS3, BHLHE41, BICC1, BLM, BMERB1, BMP2K, BMPER,
BMPR2, BNC2, BRCA1, BRCA2, BRME1, BTBD9, BTRC, BZW2, C1orf159, C21orf58, C22orf39, C3orf70, C5orf15, C9, C9orf40, CABIN1, CABLES2, CACHD1, CACNA1A, CACNA1C-IT2, CADPS2, CAMK1D, CAMKMT, CARMIL1, CAV1,
CCBE1, CCDC138, CCDC15, CCDC18, CCDC180, CCDC57, CCDC7, CCDC88A, CCN1, CCNE1, CCP110, CDADC1, CDC42BPA, CDC42BPB, CDCA7, CDH4, CDIN1, CDK19, CDKL5, CDT1, CELF2, CEMIP, CENPI, CENPP, CENPU,
CEP295, CEP83, CES4A, CFAP410, CFAP44, CFDP1, CHAF1A, CHAF1B, CHRM3, CHRNA5, CIAO3, CIP2A, CLCN5, CLEC16A, CLHC1, CLMB, CLYBL, CMC1, CNOT10, CNST, COBLL1, COL23A1, COL4A2, COL4A5, COL5A2,
COL8A1, COLEC12, COMT, COXFA4L3, CPLANE1, CPPED1, CPSF4, CRAMP1, CRIM1, CROCCP3, CSMD2, CTDSPL2, CTPS1, CUEDC1, CXCL12, CYB5R5, CYFIP2, DANT2, DBF4B, DCUN1D2, DDAH1, DDHD1, DDIAS, DDX31, DENND2A,
DENND2B, DENND5A, DGKH, DGLUCY, DHODH, DIAPH2, DISC1, DLEU2, DM1-AS, DMC1, DNA2, DNAAF9, DNAJC11, DNAJC5, DNAJC8, DNASE1, DNM1, DNMT1, DOCK4, DOCK5, DOK6, DPP8, DPY19L2, DPY19L2P2, DTNB,
DYNC2I1, DYNLT2B, E2F2, E2F8, EFCAB11, EFCAB13, EGFR, EHBP1, EHMT1, EI24, EIF2B3, EIF4G3, ELOVL4, ELP3, EML4, ENOSF1, ENOX1, EPS15L1, ERC1, ERCC6L, ERGIC1, ERV3-1, ERV3-1-ZNF117, ETFB, EVC2,
EXO1, EXOC2, EXT1, F3, FAF1, FAM120C, FAM167A, FAM66B, FANCA, FANCD2, FASTKD1, FAT1, FBF1, FBN2, FBXL20, FBXL7, FBXO42, FBXO43, FDFT1, FDPS, FEN1, FER, FGD6, FGGY, FHOD3,
FIGNL1, FLT1, FMN2, FOCAD, FRMD5, FSIP2-AS2, FST, GADD45B, GAK, GALNT18, GAS7, GBF1, GCN1, GFOD1, GFRA1, GGA1, GGT7, GINS1, GINS4, GIT2, GLB1, GLI2, GLIPR1, GLIS3, GMDS-DT,
GMNN, GOLM2, GORASP1, GPC6, GPR107, GPR137C, GPRIN1, GRIA3, GRK5, GSE1, GTF2H2C, GTF2IRD1, GUSBP11, GXYLT1, H1-0, H1-10, H2AC25, H2BC12L, H2BC26, HACD2, HAUS6, HAUS8, HDAC8, HECTD4, HERC1,
HERC4, HIP1, HIRA, HIVEP1, HLCS, HMGA2, HMGCS1, HNRNPAB, HPS4, HSD17B7, HSF1, HSPA12A, HSPA4L, HUNK, ICA1L, IDE, IFT43, IFT54, IGBP1, IGF2BP2, IGSF8, IHO1, IL4I1, INF2, INVS,
IPO11-LRRC70, ITGA3, ITGB3, ITGBL1, ITPR2, JAZF1, KALRN, KATNAL2, KATNIP, KCNC4, KCNK2, KCNMA1, KCNN2, KCNQ5, KDM2B, KDM4B, KHDC1, KIAA0232, KIAA1958, KIF13A, KIF26B, KIT, KLF4, KMT2C, KNTC1,
KRTAP2-3, KYAT1, L3MBTL1, LANCL1, LDLRAD3, LIG1, LIMCH1, LIN52, LINC00106, LINC00517, LINC01572, LINC01775, LINC01776, LINC02985, LMF1, LMLN, LOC100130691, LOC100288637, LOC100289473, LOC100996437, LOC124900254, LOC124902718, LPAR1, LRP5, LRP8,
LRPPRC, LRRC20, LRRC23, LRRC51, LSM14A, LSS, LYPD6, MACROD1, MACROD2, MAD1L1, MAGI1, MAGI2, MAML2, MAN1C1, MARCHF7, MARK3, MAST2, MB21D2, MBD5, MBOAT1, MCC, MCM10, MCM4, MCM7, ME3,
MECR, MED13, MEIS3, MEMO1, MEOX2, MEST, METTL4, MFSD2A, MICAL2, MICAL3, MICU1, MID1, MIR138-1, MIR193BHG, MIR199A2, MIR4787, MIR99AHG, MND1, MOB3A, MOCOS, MOK, MOXD1, MPDZ, MPHOSPH9, MRPS28,
MSH5, MSH5-SAPCD1, MTCL1, MTDH, MTFR1, MTHFD1L, MTPN, MTX1, MVD, MX2, MXRA5, MYBL1, MYLK, MYO9A, NAALADL2, NBEAL1, NCOR1, NEK11, NEMP1, NFIB, NFRKB, NGF, NINL, NLGN1, NOL10,
NPIPB5, NRP2, NSD2, NSMCE1, NTF3, NTM, NTN4, NUAK2, NUP214, NUP35, NUP62, NVL, NXN, OGG1, OIP5, OSBPL1A, OSR1, OTUD3, OXTR, P3H2, PACS1, PACS2, PACSIN2, PAFAH1B1, PALLD,
PALM2AKAP2, PARAIL, PARD3B, PARP4, PARVB, PATJ, PAXX, PBX3, PC, PCDHGA11, PCDHGA9, PCED1B, PCGF3, PCGF3-AS1, PCSK9, PDE7A, PDGFD, PDK3, PDSS2, PER3, PEX14, PFAS, PFKM, PGAP1, PHACTR1,
PHF19, PHKB, PI4K2B, PI4KA, PIGG, PIGL, PITPNC1, PITX2, PLA2R1, PLEKHA5, PLEKHG1, PLK4, PLPP3, PLS1, PLXNA2, PMS1, PMS2P3, PMS2P4, PNKP, PNPT1, POC1A, POLD3, POLE, POLE2, POLH,
POLR2J2, POLR3G, PPP1R3E, PPP6R2, PRDM5, PREP, PRH1-TAS2R14, PRIMPOL, PRKAG2, PRKAR1B, PRKCA, PROSER3, PRR14, PRR4, PSD3, PSMC3IP, PTDSS1, PTK2, PTPRG, PTPRJ, PTPRK, PTX3, PUS7, PVT1, QTMAN,
QTRT2, R3HDM1, RAB11FIP3, RAB3B, RABEPK, RABGAP1L, RAC1, RACGAP1, RAD51, RAD51B, RAD54L, RAI14, RALGAPA2, RALGPS1, RANBP17, RAP1GDS1, RARS2, RASAL2, RBPMS, RECQL4, RFWD3, RFX2, RGS17, RGS7, RHOT1,
RIC1, RIC8B, RMDN3, RMI2, RNASEH1-DT, RNF216, RNF38, RNFT2, ROR1, RPAP1, RPAP3, RPL13P5, RPTOR, RTEL1, RTEL1-TNFRSF6B, RTN4IP1, SAMD12, SAMD3, SAMD4A, SANBR, SBF2, SBF2-AS1, SCCPDH, SCGB2B2, SCML2,
SCN8A, SEPTIN6, SEPTIN7P2, SERINC2, SFI1, SFMBT1, SFXN2, SGCE, SGIP1, SH2D4A, SH2D5, SH3RF1, SH3RF3, SHANK2, SHMT1, SIMC1, SIPA1L1, SIPA1L3, SLC19A1, SLC1A3, SLC20A2, SLC25A16, SLC25A27, SLC25A29, SLC2A13,
SLC35F2, SLC38A11, SLC38A4, SLC38A9, SLC4A7, SLC7A1, SLC7A5P1, SLC9A8, SLF1, SMCHD1, SMG1P1, SMG1P3, SMG1P5, SMG6, SMYD2, SMYD3, SNAI3-AS1, SNTA1, SNTB1, SNTG2, SNX29, SOCS1, SPATA33, SPATA6, SPECC1L,
SPECC1L-ADORA2A, SPICE1, SPIDR, SPRY4-AS1, SRBD1, SREBF2, SRGAP1, SRPK2, SRR, SSH2, SSX2IP, STAG1, STAG3L1, STIL, STK35, STRN3, STS, STX18, STX8, STXBP6, SUGP2, SUGT1P3, SUGT1P4-STRA6LP, SUGT1P4-STRA6LP-CCDC180, SVIL,
SYNE2, SYT1, TAF12, TAMM41, TANC2, TANGO6, TBC1D5, TBCD, TCOF1, TDP1, TECPR2, TEFM, TENM2, TENM3, TENT5B, TFCP2, THEM4, TICRR, TIMM9, TM9SF2, TMEM120B, TMEM54, TMEM67, TMEM9, TMPPE,
TNFAIP6, TNKS, TOGARAM1, TOP6BL, TOX2, TP53BP1, TPTEP1, TRAF3IP2-AS1, TRAPPC9, TRIM7, TRNAU1AP, TRRAP, TSEN2, TSEN54, TTBK2, TTC13, TTC27, TTC7A, TTC7B, TTLL1, TTLL4, TTTY14, TUBD1, TUBGCP3, TULP4,
TVP23B, TVP23C, TVP23C-CDRT4, TYMS, TYMSOS, UBAP2, UBASH3B, UBE2D2, UBE2E2, UBE3C, UBE3D, UBL7-DT, UBR1, UGGT2, ULK4, UNC13B, URB1, USP48, UTP4, UVRAG, VCL, VPS13B, VPS13D, VPS45, VPS52,
WASF3, WDHD1, WDPCP, WDR25, WDR62, WNT5B, WWOX, WWP2, XNDC1N, XRCC3, XYLB, XYLT1, ZC3H18, ZC3H3, ZC3H7A, ZDHHC3, ZFAND3, ZFHX3-AS1, ZFPM1, ZMYM4, ZNF107, ZNF232, ZNF26, ZNF273, ZNF367,
ZNF391, ZNF407, ZNF43, ZNF528-AS1, ZNF544, ZNF56P, ZNF66, ZNF674-AS1, ZNF695, ZNF714, ZNF718, ZNF730, ZNF74, ZNF90, ZRANB3, ZSCAN5A
